Gene list: EIF1AX
Species: Homo sapiens
Database: Harmonizome dataset CM4AI KOLF21J CRISPRi Gene Perturbation Atlas
Description: eukaryotic translation initiation factor 1A, X-linked. This gene encodes an essential eukaryotic translation initiation factor. The protein is required for the binding of the 43S complex (a 40S subunit, eIF2/GTP/Met-tRNAi and eIF3) to the 5' end of capped RNA. [provided by RefSeq, Jul 2008] (NCBI Entrez Gene Database, 1964)
Set type: gene perturbation
Association: gene-gene perturbation associations by differential expression of gene A following perturbation of gene B
Measurement: gene expression by RNA-seq

Increased expression (57):
GRID2, ZKSCAN5, CACNA1A, SACK1A, KPTN, MCM7, COLGALT1, PLPP7, PPEF1, CR2, ZNF157, EIF1AD, HBEGF, RNF32, AGK, TMCO6, CFAP210, FAAH, CNNM2, ADD3, LEAP2, S1PR3, NBPF14, FBXO24, MYO18B,
IDE, TIFA, NINL, ADAMTS14, ZC2HC1C, TAC1, SHISA4, ZNF420, ZNF148, PTGR1, TTC17, MAP1LC3B2, IFT46, ZNF384, MAGEH1, PDE11A, CDHR1, BTNL9, GAB1, APCDD1, DNAH6, GRIK2, GEMIN5, FER, TRPM3,
CEP72, TMEM187, CNBD1, SKAP1, C8orf58, GJC3, SHLD2

Decreased expression (66):
EIF4ENIF1, ZSWIM9, RNF125, B4GALT3, SLFN13, UBQLN4, GGT7, JKAMP, TRAFD1, ZNF8, PFN2, BCS1L, ESPN, EIF2D, ZBTB2, PGBD1, SIRT7, CNN1, ACTG1, NME6, GPR158, ELMO2, FSIP2, METTL26, DMAC2L,
GORAB, BCL11B, ASB7, DTYMK, ESR2, KIT, ZNF280B, SLC35D2, ARFGAP3, TCP11L1, YAE1, RGL2, SLC35B3, UBL7, SCRN2, MRAS, PCBP4, LRRK1, MKNK2, ACSBG1, STRA6, B4GALNT4, TRPT1, KCTD15, ST7,
ADCY7, FNDC4, SPATS2L, PRPF40A, BDNF, FAM110B, ZNF765, CCDC80, ABRACL, GIT2, SPIN3, LANCL2, DDX51, AP4E1, B4GAT1, LPCAT2
